# DMRTA1

Organism: Homo sapiens
Source: CM4AI KOLF21J CRISPRi Gene Perturbation Atlas, Harmonizome

Up-regulated genes (183):
PLCD4, SPACDR, SHD, ITK, ACP4, GOLGA6L7, TBC1D21, SPATA25, MBLAC1, POU3F2, MGAT4D, KY, UMOD, NOTUM, TRPV6, OR52E8, RNASE6, KCNAB2, ZNF780A, GAD2, DTX1, CATSPER1, CLEC6A, GLIPR1, CLEC18A,
PRODH, MIOS, CTSS, SLX1B, SLC5A9, TFAP2A, F2RL3, TBC1D19, PRAM1, SKOR2, PPBP, ACSL5, DNAJB14, PCDHGB3, BMX, NR1I2, GPR82, ALDH1A1, DSP, ZNF556, ATP5MGL, CPA4, MTHFD1L, TCP11, SIGLEC7,
AMER3, CACNG1, GBP4, TUSC2, NMBR, SLC5A7, KIAA1755, LOC124905976, CPLX3, HSD11B1, CBLIF, SYNE3, THEM5, PVRIG, DNAI2, HIGD1C, NKX6-2, VCX2, COXFA4L2, TMEM151A, ADGRG7, ENPP3, KCNE1, KASH5, TSPAN32,
SOST, CHAD, PON1, SPIRE2, FHIP2A, CRACDL, UTS2, LTB4R2, TUBA3D, SMCO3, WNT2B, SMIM38, STEAP4, MESP1, PRR5L, PLAAT4, NRGN, VN1R1, LCN12, PDZD9, ERGIC3, GBP6, SAP130, RELB, EPX,
SYCP2, TMEM217, ARL6IP6, FCAR, VWA7, TAS2R31, KYNU, MRLN, MYEOV, GJB3, ZNF705D, KRTAP4-8, GDF10, GAPDHS, CRYBA1, SPINK9, INCA1, AKR1B15, CLEC20A, PROSER1, SMC5, HEPHL1, IGFL2, TMEM150B, TEKTL1,
SOX1, TRIM55, BCO1, SAA4, HLA-DMB, PAWR, PCDHGA2, CIMIP7, FGF9, ARL14EPL, TMEM100, TLR2, TMC2, CHPF, TECPR2, FAM53B, ZNF835, PRSS41, CNTNAP5, CORO6, TYR, ACOT12, P2RX2, DIS3L2, MAB21L2,
KDM6A, TMPRSS4, LRRC26, FBXO32, LMX1A, ACSBG2, TMT1B, OIT3, MLANA, MT1M, CACNG2, C1orf232, FFAR4, NPIPA6, CATIP, FSCN2, KL, UGT2B4, XPNPEP2, DMRT2, EFHB, SLC37A2, NPPA, PLCXD3, OR8G5,
F2, IFIT1B, LCN15, RAB3IP, NT5C1B, SLC22A13, ABCD3, ADAM17
